# Nevirapine_Hs 766T

Organism: Homo sapiens
Source: Harmonizome dataset Tahoe Therapeutics Tahoe 100M Perturbation Atlas
Set type: drug perturbation
Association: gene-drug perturbation associations by differential expression of gene following drug perturbation
Measurement: gene expression by RNA-seq

Nevirapine perturbation in Hs 766T cell line (Tahoe Therapeutics)

Increased expression (100):
- PLEC (plectin)
- MEF2A (myocyte enhancer factor 2A)
- FLNB (filamin B)
- BCL2L1 (BCL2 like 1)
- ITGA6 (integrin subunit alpha 6)
- FOXO1 (forkhead box O1)
- ESYT2 (extended synaptotagmin 2)
- EZR (ezrin)
- NAMPT (nicotinamide phosphoribosyltransferase)
- PODXL (podocalyxin like)
- CLU (clusterin)
- NCOR2 (nuclear receptor corepressor 2)
- HSD17B2 (hydroxysteroid 17-beta dehydrogenase 2)
- NEK7 (NIMA related kinase 7)
- ITCH (itchy E3 ubiquitin protein ligase)
- TGM2 (transglutaminase 2)
- KDM6A (lysine demethylase 6A)
- ANXA11 (annexin A11)
- EMP1 (epithelial membrane protein 1)
- CRIM1 (cysteine rich transmembrane BMP regulator 1)
- MYO10 (myosin X)
- ABCA1 (ATP binding cassette subfamily A member 1)
- ETS1 (ETS proto-oncogene 1, transcription factor)
- MSN (moesin)
- MYH9 (myosin heavy chain 9)
- CEMIP (cell migration inducing hyaluronidase 1)
- RBM39 (RNA binding motif protein 39)
- GOLGA4 (golgin A4)
- IBTK (inhibitor of Bruton tyrosine kinase)
- PTPRJ (protein tyrosine phosphatase receptor type J)
- RICTOR (RPTOR independent companion of MTOR complex 2)
- CMIP (c-Maf inducing protein)
- OSBPL3 (oxysterol binding protein like 3)
- CALU (calumenin)
- PLAT (plasminogen activator, tissue type)
- IGF2 (insulin like growth factor 2)
- METTL15 (methyltransferase 15, mitochondrial 12S rRNA N4-cytidine)
- PPFIBP1 (PPFIB scaffold protein 1)
- PLEKHA1 (pleckstrin homology domain containing A1)
- SLK (STE20 like kinase)
- ERO1A (endoplasmic reticulum oxidoreductase 1 alpha)
- TPM4 (tropomyosin 4)
- ARHGAP23 (Rho GTPase activating protein 23)
- UBE2H (ubiquitin conjugating enzyme E2 H)
- APLP2 (amyloid beta precursor like protein 2)
- TBL1XR1 (TBL1X/Y related 1)
- ADAM9 (ADAM metallopeptidase domain 9)
- PTK2 (protein tyrosine kinase 2)
- ITGBL1 (integrin subunit beta like 1)
- ZFAND3 (zinc finger AN1-type containing 3)
- ITGB1 (integrin subunit beta 1)
- TINAGL1 (tubulointerstitial nephritis antigen like 1)
- COG5 (component of oligomeric golgi complex 5)
- GPRC5A (G protein-coupled receptor class C group 5 member A)
- TSC22D1 (TSC22 domain family member 1)
- CD44 (CD44 molecule (IN blood group))
- UBA6 (ubiquitin like modifier activating enzyme 6)
- COG6 (component of oligomeric golgi complex 6)
- KDM2A (lysine demethylase 2A)
- DDX60L (DExD/H-box 60 like)
- DCBLD2 (discoidin, CUB and LCCL domain containing 2)
- CD99 (CD99 molecule (Xg blood group))
- DGKD (diacylglycerol kinase delta)
- RTN4 (reticulon 4)
- LNPEP (leucyl and cystinyl aminopeptidase)
- CEP170 (centrosomal protein 170)
- HERC3 (HECT and RLD domain containing E3 ubiquitin protein ligase 3)
- KIF16B (kinesin family member 16B)
- APP (amyloid beta precursor protein)
- SEPTIN9 (septin 9)
- DOCK9 (dedicator of cytokinesis 9)
- CDC42BPA (CDC42 binding protein kinase alpha)
- NIBAN2 (niban apoptosis regulator 2)
- EPB41L1 (erythrocyte membrane protein band 4.1 like 1)
- DOCK5 (dedicator of cytokinesis 5)
- FOSL1 (FOS like 1, AP-1 transcription factor subunit)
- TNKS2 (tankyrase 2)
- FAT1 (FAT atypical cadherin 1)
- B4GALT5 (beta-1,4-galactosyltransferase 5)
- ATP13A3 (ATPase 13A3)
- FOXP1 (forkhead box P1)
- SUCO (SUN domain containing ossification factor)
- EIF4A2 (eukaryotic translation initiation factor 4A2)
- NAV2 (neuron navigator 2)
- BIRC6 (baculoviral IAP repeat containing 6)
- NRG1 (neuregulin 1)
- AFAP1 (actin filament associated protein 1)
- ZEB1 (zinc finger E-box binding homeobox 1)
- PTPN12 (protein tyrosine phosphatase non-receptor type 12)
- COPA (coat protein complex I subunit alpha)
- SEMA4B (semaphorin 4B)
- SLC45A4 (solute carrier family 45 member 4)
- SRP54 (signal recognition particle 54)
- LGR4 (leucine rich repeat containing G protein-coupled receptor 4)
- TM9SF3 (transmembrane 9 superfamily member 3)
- NBAS (NBAS subunit of NRZ tethering complex)
- ARF4 (ARF GTPase 4)
- CUL4B (cullin 4B)
- ANKIB1 (ankyrin repeat and IBR domain containing 1)
- CPEB2 (cytoplasmic polyadenylation element binding protein 2)

Decreased expression (100):
CD55 TPT1 TMSB10 RPS21 RPLP2 RPL11 MT2A B2M INTS6 PDE4D RPS8 RPS6 RPS3 RPS19 TMSB4X PDLIM5 KLF5 RPLP1 IL1RAPL1 HMGA2 HERC4 RPS13 RPL12 RPL19 LMNA
RPL37 IFITM3 PTMA RPS12 HSP90AA1 RPS24 KCNMA1 RIGI S100A2 CAV1 RPL23 DPYD EIF2S2 PALM2AKAP2 RPL35A RPS25 RPS27A IFITM1 RPL37A RPL34 ZC3HAV1 RPL7A RACK1 RAD51B RPL26
RPL9 GBE1 GNAS RPL5 RPL7 RPL35 RPL13A SH3BGRL3 HLA-B PRSS23 RPL21 LDHA RPS27 RPL31 STC1 HSPA5 MARCKS S100A9 LMO7 RPL17-C18orf32 S100A11 RABGAP1L ACTG1 LAMC2 YWHAB
BRIP1 RPS16 ALCAM COX4I1 RPS20 ABI3BP ZSWIM6 NAP1L1 HDAC9 RPS29 SULF1 RPS14 ISG15 MTAP EEF1D PRELID2 SLC38A2 SLC25A5 RPL36 HNRNPA2B1 IFI27 RPL32 PSD3 RPL30 PRRC2C
